Alfuzosin
Homo sapiens, Enrichr library Proteomics Drug Atlas 2023

Set type: proteins whose abundance changes after treatment with a compound
Resource: https://www.nature.com/articles/s41587-022-01539-0

Up-regulated or higher (145):
AAGAB, ABCA12, ABLIM3, ACOT8, ACTR1B, AKT1S1, ALDH1L2, ALKBH5, ANP32A, APBA3, ARID3B, ARL2BP, AURKA, B2M, BBS9, BLOC1S5, BTBD7, C7, CBR3, CBX3, CDC37, CENPP, CEP44, CGNL1, CHN1,
CLN3, CLTA, CNIH4, COL2A1, COX16, CRIP1, CRYM, CYBA, DBNL, DCTD, DESI1, DGKE, DNAJB5, DPYSL2, DST, E2F8, EED, EFCAB7, EGR1, EIF4EBP1, EML3, ENDOV, ENTPD7, ENY2, EPB41L1,
ERVK3-1, ESAM, F2RL1, FAM135B, FAM171A2, FAM221A, FARP1, FAT3, FBXL6, FGB, FKRP, FOXM1, FSIP2, FURIN, GAB1, GLI2, GSE1, HNRNPA2B1, HOXA10, HSPA8, IFITM3, KBTBD11, KCTD18, KHDRBS1, KMT2E,
KRT222, LAMA5, LAPTM4A, LASP1, LSM1, LSM3, LZTS2, MARCKSL1, MECR, MED22, MED29, METTL22, MFAP3, MTM1, MYOM2, NADK, NAT1, NDEL1, NDUFB8, NECAB3, NFYA, NOTCH3, OGG1, PDE5A, PDZD11,
PIM3, POTEE, PPP2CA, PSMB9, PTMS, PTTG1, RABGGTB, RNF185, RUFY3, RWDD2B, SCLT1, SEMA4D, SERPINE2, SEZ6L2, SGCB, SLC16A10, SLC16A7, SLC22A5, SP100, SPRED2, SRD5A3, SRGAP3, STK33, STMN2, STRIP2,
SYTL2, TGFB1I1, TM7SF3, TMED8, TMEM64, TOMM20, TRAF3, TSPAN6, TWF1, UBIAD1, UQCRH, USP53, XBP1, ZBED2, ZFP64, ZFPM1, ZNF362, ZNF436, ZNF623, ZNF628

Down-regulated or lower (146):
ABAT, ABCB1, ADCY6, ALDH8A1, ANKRD18B, ANKRD22, AP4S1, ARAP2, ARGLU1, ARL8A, ATF1, AZGP1, B4GALNT1, BCAS2, C5, CACNB3, CCAR2, CCDC167, CCDC32, CCND3, CDCA4, CELSR3, CERK, CLK1, CMC1,
CMPK2, COL6A3, COMMD10, COQ7, COX10, CREG1, DIP2C, DNAH5, DNAJC22, DOLK, EBAG9, EID2, EPHA4, ERN1, FAM241B, FBXL17, FBXW2, FKBPL, FTL, GALNT4, GJC1, GNAZ, GPN3, GPR161, GPRC5C,
GRK3, GXYLT1, H1-0, HTD2, HTT, IL10RB, IL17RB, INPP5J, ISG20, KCTD2, KDM5B, KLHL29, KMT5C, LAMA2, LCORL, LRP11, LRP4, LSM10, LYSMD3, MCOLN3, MFSD8, MIER2, MSH5, MYO15A, NAGS,
NDFIP1, NEIL1, NHP2, NLRC3, NR1D2, NSUN3, OIP5, PARP16, PDK1, PIK3CD, PIP, PISD, PLAUR, PLEKHG6, PRAME, PRELID3B, PRG4, PRKCQ, PRMT9, PTAR1, PTGES, PTPN18, PXDN, QSOX1, RAD9A,
RAP1B, RASSF3, RNF19B, RUSC1, SBNO2, SBSN, SERINC1, SERPING1, SLC16A6, SLC27A6, SLC35F3, SLC41A3, SLC6A17, SNTB1, SNX24, SP140, SPIN4, SPTB, STARD10, STEAP2, SUCO, SYBU, TASP1, TCEAL8, TEAD2,
TEX30, TIMM22, TIPE1, TMEM208, TMTC2, TNFAIP1, TPK1, TRIM13, TTLL4, TUB, TUBB4A, UGCG, UNC93B1, VMA21, WDR7, YBX3, YIPF6, ZBED6, ZNF12, ZNF337, ZNF76
